Set: CPC006 A549 24H-bi 2536-10.0
Species: Homo sapiens
Database: Enrichr library LINCS L1000 Chem Pert
Set type: genes differentially expressed after treatment with a drug or compound
Resource: https://clue.io/

Up-regulated or higher (49):
- TASL (TLR adaptor interacting with endolysosomal SLC15A4)
- APRT (adenine phosphoribosyltransferase)
- CLTA (clathrin light chain A)
- LRBA (LPS responsive beige-like anchor protein)
- ZSCAN16 (zinc finger and SCAN domain containing 16)
- SLC14A2 (solute carrier family 14 member 2)
- ZSCAN12 (zinc finger and SCAN domain containing 12)
- BTF3P11 (basic transcription factor 3 pseudogene 11)
- PTMA (prothymosin alpha)
- LHX1 (LIM homeobox 1)
- IGHM (immunoglobulin heavy constant mu)
- RNMT (RNA guanine-7 methyltransferase)
- ZPBP (zona pellucida binding protein)
- NOTCH1 (notch receptor 1)
- XK (X-linked Kx blood group antigen, Kell and VPS13A binding protein)
- CIZ1 (CDKN1A interacting zinc finger protein 1)
- CYP2R1 (cytochrome P450 family 2 subfamily R member 1)
- HMBS (hydroxymethylbilane synthase)
- DTNB (dystrobrevin beta)
- ZNF783 (zinc finger protein 783)
- ARF3 (ARF GTPase 3)
- AHCYL2 (adenosylhomocysteinase like 2)
- GZMH (granzyme H)
- EGFR (epidermal growth factor receptor)
- ABI2 (abl interactor 2)
- PNP (purine nucleoside phosphorylase)
- ZYX (zyxin)
- DDX3Y (DEAD-box helicase 3 Y-linked)
- DLGAP4 (DLG associated protein 4)
- ZNHIT2 (zinc finger HIT-type containing 2)
- PPP2R5E (protein phosphatase 2 regulatory subunit B'epsilon)
- EI24 (EI24 autophagy associated transmembrane protein)
- URI1 (URI1 prefoldin like chaperone)
- FOXC2 (forkhead box C2)
- APOE (apolipoprotein E)
- ZRSR2 (zinc finger CCCH-type, RNA binding motif and serine/arginine rich 2)
- APBA1 (amyloid beta precursor protein binding family A member 1)
- DUSP4 (dual specificity phosphatase 4)
- ZNHIT1 (zinc finger HIT-type containing 1)
- GM2A (ganglioside GM2 activator)
- PRNP (prion protein (Kanno blood group))
- HSPH1 (heat shock protein family H (Hsp110) member 1)
- TNNT3 (troponin T3, fast skeletal type)
- ZNF91 (zinc finger protein 91)
- MELK (maternal embryonic leucine zipper kinase)
- RAD50 (RAD50 double strand break repair protein)
- MAP3K4 (mitogen-activated protein kinase kinase kinase 4)
- ARIH1 (ariadne RBR E3 ubiquitin protein ligase 1)
- COL18A1 (collagen type XVIII alpha 1 chain)

Down-regulated or lower (85):
- AKT1 (AKT serine/threonine kinase 1)
- ALDH18A1 (aldehyde dehydrogenase 18 family member A1)
- ANK1 (ankyrin 1)
- ANK2 (ankyrin 2)
- ANKRD12 (ankyrin repeat domain 12)
- AOX1 (aldehyde oxidase 1)
- APEH (acylaminoacyl-peptide hydrolase)
- ARHGAP25 (Rho GTPase activating protein 25)
- ARHGAP32 (Rho GTPase activating protein 32)
- ARHGAP33 (Rho GTPase activating protein 33)
- ATP6V1D (ATPase H+ transporting V1 subunit D)
- B3GALT1 (beta-1,3-galactosyltransferase 1)
- BCKDK (branched chain keto acid dehydrogenase kinase)
- BCL10 (BCL10 immune signaling adaptor)
- BEX4 (brain expressed X-linked 4)
- BLK (BLK proto-oncogene, Src family tyrosine kinase)
- BNC2 (basonuclin zinc finger protein 2)
- CACNA1I (calcium voltage-gated channel subunit alpha1 I)
- CARD10 (caspase recruitment domain family member 10)
- CASKIN2 (CASK interacting protein 2)
- CBS (cystathionine beta-synthase)
- CCL5 (C-C motif chemokine ligand 5)
- CD6 (CD6 molecule)
- CD81 (CD81 molecule)
- CDKN2D (cyclin dependent kinase inhibitor 2D)
- CERS6 (ceramide synthase 6)
- CGREF1 (cell growth regulator with EF-hand domain 1)
- CH25H (cholesterol 25-hydroxylase)
- CHEK1 (checkpoint kinase 1)
- CHL1 (cell adhesion molecule L1 like)
- CHN1 (chimerin 1)
- CHN2 (chimerin 2)
- CLCNKB (chloride voltage-gated channel Kb)
- CLN3 (CLN3 lysosomal/endosomal transmembrane protein, battenin)
- CLPP (caseinolytic mitochondrial matrix peptidase proteolytic subunit)
- CLU (clusterin)
- COMT (catechol-O-methyltransferase)
- CORIN (corin, serine peptidase)
- CRB1 (crumbs cell polarity complex component 1)
- CROCCP3 (CROCC pseudogene 3)
- CSN1S1 (casein alpha s1)
- CXCR5 (C-X-C motif chemokine receptor 5)
- DENR (density regulated re-initiation and release factor)
- DHX9 (DExH-box helicase 9)
- EHD1 (EH domain containing 1)
- EHMT1 (euchromatic histone lysine methyltransferase 1)
- EIF1AX (eukaryotic translation initiation factor 1A X-linked)
- EIF5A (eukaryotic translation initiation factor 5A)
- EP300 (EP300 lysine acetyltransferase)
- ERGIC3 (ERGIC and golgi 3)
- FKBP14 (FKBP prolyl isomerase 14)
- FLAD1 (flavin adenine dinucleotide synthetase 1)
- FMO2 (flavin containing dimethylaniline monoxygenase 2)
- FNDC4 (fibronectin type III domain containing 4)
- FZD7 (frizzled class receptor 7)
- GAPDH (glyceraldehyde-3-phosphate dehydrogenase)
- GRIN1 (glutamate ionotropic receptor NMDA type subunit 1)
- HBB (hemoglobin subunit beta)
- KIAA0485
- KRT10 (keratin 10)
- LSR (lipolysis stimulated lipoprotein receptor)
- METTL4 (methyltransferase 4, N6-adenosine)
- MIF (macrophage migration inhibitory factor)
- MVB12B (multivesicular body subunit 12B)
- NOC2L (NOC2 like nucleolar associated transcriptional repressor)
- NOS3 (nitric oxide synthase 3)
- NRIP2 (nuclear receptor interacting protein 2)
- NRIP3 (nuclear receptor interacting protein 3)
- PGGHG (protein-glucosylgalactosylhydroxylysine glucosidase)
- PGM1 (phosphoglucomutase 1)
- PLPBP (pyridoxal phosphate binding protein)
- POLD4 (DNA polymerase delta 4, accessory subunit)
- POP4 (POP4 ribonuclease P/MRP subunit)
- PPFIBP2 (PPFIB scaffold protein 2)
- PRR5 (proline rich 5)
- PSORS1C2 (psoriasis susceptibility 1 candidate 2)
- RPAP1 (RNA polymerase II associated protein 1)
- SNHG20 (small nucleolar RNA host gene 20)
- TACC2 (transforming acidic coiled-coil containing protein 2)
- TDRD3 (tudor domain containing 3)
- TMEM267 (transmembrane protein 267)
- TSKU (tsukushi, small leucine rich proteoglycan)
- ZDHHC6 (zDHHC palmitoyltransferase 6)
- ZMIZ1 (zinc finger MIZ-type containing 1)
- ZNF232 (zinc finger protein 232)
